Organism: Homo sapiens
Source: Enrichr library Gene Perturbations from GEO
Set type: genes differentially expressed after knockdown, knockout, mutation or overexpression of the named gene
Resource: http://www.ncbi.nlm.nih.gov/geo/

Up-regulated or higher (185):
GRB14, ZNF432, RAB11FIP2, ZNF883, IER5, BIK, THAP10, ARL6, THUMPD1, SLC25A26, SCHIP1, PDZK1, RESF1, WBP1L, H2AC19, REV3L, PPM1D, NEK7, SOS1-IT1, BEX1, ZG16, TTF1, LPCAT1, H2BC5, PCYOX1L,
ANKRD46, VTA1, NFATC2IP, FAS, LOC100507226, MANSC1, PDCL3P4, RILPL2, GLCCI1, HYCC2, TMED6, H2BC8, FXYD2, STAR, TMEM255A, H2BC21, TRIB2, NXPE3, FAM13B, PDILT, RPL23AP82, SERTAD2, ERICH4, P2RY13, CPEB4,
PIP4P2, XPR1, C18orf32, AMMECR1L, CHST15, SNRNP27, SP4, DKK4, FAR2P2, STXBP1, PIMREG, FBXO33, LOC100506395, SAMTOR, SLC25A44, ACTA1, FAM110C, H2AC11, COMMD8, IRF2BPL, PSTK, PMS2P9, RDH11, LSM14A, PDE6C,
FAM169A, MDP1, SYT11, LOC100507625, NRBP1, SEC24C, SFT2D2, KIAA0232, CAVIN4, EVA1A, TUFT1, QPCT, GNAI1, EID2B, LY96, PTBP2, LATS2, FST, WDR54, LOC158402, CMAS, SHTN1, SH3RF1, FDXR, TNRC6A,
AXL, COX20, TP53I3, LYN, PEX11B, ALMS1-IT1, EID1, FAM217B, NAP1L5, LOC100289026, KIF3A, MT-ND6, HNRNPU, ISX, CNBP, CYFIP2, BAMBI, CMTR2, KIF3B, MAP7D2, H1-2, RGL1, CAVIN2, TMEM68, DISC1,
GC, S100A4, MAP3K8, FBXW7, NBPF8, MREG, ARL15, STBD1, PRAG1, SMIM13, CYP3A5, RBM18, H3C10, MGAT4A, RAB39B, TPRG1L, CNKSR3, SGK1, ERP27, H2AC8, SLC25A14, H2AC7, H2AC6, NUAK1, C9orf152,
WDR47, SNN, CYP4F3, TCEAL7, VCF1, TOR1A, LOC100507039, SULT1C4, ZCCHC10, CAMSAP2, UBE2R2, CUTC, TDG, RRAGC, TRIM22, H2AC17, LOC642852, CCNJL, ONECUT2, NUDT15, DDB2, NPNT, LRRC37B, TIGAR, ARRDC4,
SERINC5, CENATAC, NFAT5, TMEM117, SESN1, HMGB3, RTN1, NME5, RAB17, SLC4A1AP

Down-regulated or lower (415):
ABHD3, ACAA2, ACADM, ACSL1, ACSL5, ACTBP9, ADI1, ADIPOR2, ADISSP, AHR, AIDA, AIF1L, AK3, AKIRIN1, AKT1S1, AMDHD1, AMMECR1, ANGPTL8, ANKRD52, ANXA5, ANXA7, APCDD1, ARFIP1, ARHGAP18, ARHGDIA,
ARHGEF3, ARL8B, ARMCX3, ASF1B, ASRGL1, ATMIN, ATP5MC2P1, ATP6V0E1, ATP6V1G1, B4GALT1, BAZ1A, BCL2A1, BHLHE40, BLOC1S6, BRCA2, BSG, C19orf18, C19orf33, C1GALT1, C1orf198, C3, C4orf46, CAPN2, CAPN3, CARNMT1,
CASP6, CASP7, CBFB, CCDC117, CCDC28A, CCDC6, CCDC68, CCNG2, CD164, CD2AP, CD7, CDA, CDC42SE2, CDK2, CDK4, CDK8, CDKN3, CEBPA, CENPQ, CERS2, CFL2, CHSY1, CLDN11, CMTM6, CMTM7,
CNN3, COBLL1, COG3, CPPED1, CRYBG1, CTDSP1, CTHRC1, CTNND1, CYP24A1, CYP51A1, DAP, DCAF12, DCTN4, DDIT4, DEPDC1, DEPDC1B, DGAT1, DHCR7, DNAJB9, DNAJC1, DPP4, DRAM2, DSC2, DSG2, DYNLT3,
E2F6, EAF1, ECH1, EDEM3, EEA1, EEF1AKMT3, EFCAB14, EFNA1, EIF2S1, ELK3, ELL2, ELOVL1, ENPP2, ENPP4, ENTPD7, ERI1, ERMP1, ETNPPL, F11R, FAM107B, FAM177A1, FBXL4, FBXO30, FERMT2, FGFRL1,
FIRRM, FKBP14, FOXQ1, FSAF1, GABRE, GALNT4, GAS2L1, GCH1, GDPD5, GEMIN5, GFM2, GGPS1, GK, GK3, GK5, GLCE, GLRX5, GLT8D1, GLTP, GMCL1, GMCL2, GNA13, GON7, GPAT3, GRSF1,
GSS, GUCD1, GXYLT1, HAL, HAMP, HBP1, HEATR5A, HINT3, HMGCS1, HPR, ICAM3, ID1, ID3, IGDCC4, IGF2, IL11, IL18, IL6R, ILF3-DT, IQGAP1, ISCA2, ITGA6, ITPR3, JADE3, JAG1,
JPT2, KATNA1, KBTBD6, KDELR3, KDM1B, KHNYN, KIF13B, KLF4, KLF6, KLHL14, LAMC1, LCLAT1, LINC00526, LINC01560, LIPG, LITAF, LMAN1, LMAN2L, LMNB1, LOC100287628, LOC100288675, LOC100505712, LOC100506090, LOC100506748, LOC100506828,
LOC100510377, LOC100652770, LOX, LPCAT3, LPIN1, LRRC58, LSS, LYRM1, LYSMD3, M6PR, MAGT1, MAPK14, MAPK1IP1L, MATCAP2, MBL2, ME2, METRNL, METTL21A, MFAP3, MGC12916, MGME1, MIGA1, MINDY2, MIS12, MOB1A,
MORC4, MOV10, MSMO1, MTA1, MTMR6, MYCBP, MYD88, MYORG, NABP1, NAPEPLD, NARF, NEDD4, NEK3, NFE2, NHLRC2, NHLRC3, NR1H4, NRTN, NUCB1, NUDT19, NUDT4, NXT2, OIP5, ORAI1, OTUD4,
OTUD6B, OXSR1, PAPSS2, PCK1, PDCD10, PEA15, PEDS1, PGM2, PHACTR4, PI4K2B, PIAS1, PIP5K1B, PJA2, PLIN3, PLOD2, PM20D2, PNP, PNPLA3, POLR3G, POTEKP, PPP1R13L, PPP4R1, PPTC7, PROSER1, PRPF40A,
PRRC1, PRTG, PSKH1, PTBP1, PTBP3, PTGFRN, PTP4A1, PTPN12, PTTG1IP, PURA, RAB27A, RAB2A, RAB6A, RAD51L3-RFFL, RAI14, RALA, RAP1B, RAP2C, RAVER1, RBM24, RBM47, RBMS1, REEP3, RHOG, RHOQ,
RHPN2, RIPK2, RNF11, RNF128, ROCK1, RPIA, RPN1, RPS27L, RRAS2, RRBP1, RWDD4, RYK, SCAMP2, SDAD1, SDCBP, SDE2, SEH1L, SEPTIN10, SEPTIN11, SERTAD3, SGMS2, SIGMAR1, SLBP, SLC10A7, SLC13A5,
SLC16A1, SLC17A5, SLC17A9, SLC25A1, SLC25A20, SLC31A1, SLC35A1, SLC38A3, SLC40A1, SLC41A2, SLC4A7, SLC50A1, SLC6A14, SLC71A1, SLC9A3-OT1, SLCO4C1, SLK, SMCO4, SMPDL3A, SMYD3, SNIP1, SNX4, SNX9, SOX9, SP1,
SPHK1, SPR, SPRTN, SPRY2, STX10, SUCLG2, SURF4, SYNC, SYPL1, TAB2, TAFA5, TBC1D14, TCF3, TDRP, TFPI, TGDS, TGFBR2, TGFBR3, THEM6, TINAG, TMC7, TMEFF1, TMEM263, TMEM41A, TMEM45A,
TMEM87B, TMX1, TOP3B, TPD52L2, TRIM14, TRUB1, TSN, TTC8, TUBB6, TXLNA, UAP1L1, UBE2Q2, UBE2V2, USP37, VAMP3, VANGL1, VASN, WASF1, WSB1, WSB2, YOD1, YTHDF1, ZBED3, ZCCHC24, ZDHHC20,
ZDHHC23, ZDHHC7, ZFAND3, ZFP36L2, ZFP62, ZFYVE21, ZNF114, ZNF140, ZNF267, ZNF271P, ZNF322P1, ZNF426, ZNF561, ZNF678, ZNF91

Gene set: MIR124-1 OE human GSE6207 sample 797
Study: GSE6207
